# BRD-A83124583_-666_HT29_6.0_h_10.0_um

Organism: Homo sapiens
Source: Harmonizome dataset LINCS L1000 CMAP Signatures of Differentially Expressed Genes for Small Molecules
Set type: small molecule perturbation
Association: gene-small molecule associations by differential expression of gene following small molecule perturbation
Measurement: gene expression by L1000 assay

Increased expression (59):
1060P11.3 ADM AKR1C1 AKR1C2 ALDH3A1 ASNS BAG3 C1QA C1QB CBR3 CD163 CDKN1A CEBPA CEBPD CHAC1 CLU CTSL DDIT4 DEPP1 DNAJB1 DNAJB2 DUSP5 FN1 FOSL1 FTH1
G0S2 GABPB1 GCLC GCLM HMOX1 HSPA1A HSPA6 HSPH1 IER5 IFRD1 IL10RA INHBA JMJD6 MAFF ME1 NTRK2 PHLDA1 PHLDA2 PPP1R15A PTN RGCC SCD SH3TC1 SLC2A1 SLC3A2
SLC7A11 SQSTM1 STC2 TFAP2A TXNRD1 UGDH UPP1 VEGFA WARS1

Decreased expression (41):
- ALDH1A2 (aldehyde dehydrogenase 1 family member A2)
- ANXA4 (annexin A4)
- ARHGAP29 (Rho GTPase activating protein 29)
- ARL6IP5 (ARF like GTPase 6 interacting protein 5)
- BEX1 (brain expressed X-linked 1)
- CCNF (cyclin F)
- CEACAM6 (CEA cell adhesion molecule 6)
- CLTB (clathrin light chain B)
- COASY (Coenzyme A synthase)
- CXCL1 (C-X-C motif chemokine ligand 1)
- DLGAP5 (DLG associated protein 5)
- ERBB2 (erb-b2 receptor tyrosine kinase 2)
- ESR1 (estrogen receptor 1)
- GNG11 (G protein subunit gamma 11)
- HES1 (hes family bHLH transcription factor 1)
- HOPX (HOP homeobox)
- HOXA10 (homeobox A10)
- HPGD (15-hydroxyprostaglandin dehydrogenase)
- IGF1 (insulin like growth factor 1)
- LAMB1 (laminin subunit beta 1)
- LGALS3BP (galectin 3 binding protein)
- MAGED1 (MAGE family member D1)
- MLEC (malectin)
- MTUS1 (microtubule associated scaffold protein 1)
- NRIP1 (nuclear receptor interacting protein 1)
- PIK3C2B (phosphatidylinositol-4-phosphate 3-kinase catalytic subunit type 2 beta)
- PLS3 (plastin 3)
- PTCH1 (patched 1)
- PTGS2 (prostaglandin-endoperoxide synthase 2)
- RGS13 (regulator of G protein signaling 13)
- RGS2 (regulator of G protein signaling 2)
- SFRP1 (secreted frizzled related protein 1)
- SOX4 (SRY-box transcription factor 4)
- SPINK2 (serine peptidase inhibitor Kazal type 2)
- TCF7L2 (transcription factor 7 like 2)
- TCFL5 (transcription factor like 5)
- TFF1 (trefoil factor 1)
- TFPI2 (tissue factor pathway inhibitor 2)
- TGFBR3 (transforming growth factor beta receptor 3)
- TLE1 (TLE family member 1, transcriptional corepressor)
- UNC13B (unc-13 homolog B)
